Organism: Homo sapiens
Source: Harmonizome dataset LINCS L1000 CMAP Signatures of Differentially Expressed Genes for Small Molecules
Set type: small molecule perturbation
Association: gene-small molecule associations by differential expression of gene following small molecule perturbation
Measurement: gene expression by L1000 assay

Increased expression (54):
1060P11.3, A2M, ABCC3, AGTR1, BASP1, CAMK2N1, CCL20, CD59, CFB, CP, CUTA, DAB2, DUSP4, ECM1, GABRP, GRN, GSN, HLA-B, HLA-F, HLA-G, IFI27, IFITM1, IGF1, IGFBP7, IRF9,
KLF4, LGALS3BP, LITAF, LXN, MAP7, MET, MINDY1, MTMR11, MTSS1, MYLK, MYO6, NT5E, OBSL1, ORAI3, PLXND1, RETREG2, SCPEP1, SERPINA1, SLC67A1, SMAD3, SNAI2, SOX9, SULT1A1, TRAF5, TRD,
TRDV3, TXNIP, ZFP36L2, ZNF91

Decreased expression (62):
- ARPC5L (actin related protein 2/3 complex subunit 5 like)
- ARPP19 (cAMP regulated phosphoprotein 19)
- ASNS (asparagine synthetase (glutamine-hydrolyzing))
- AURKA (aurora kinase A)
- BIRC5 (baculoviral IAP repeat containing 5)
- BRCA1 (BRCA1 DNA repair associated)
- CCNA2 (cyclin A2)
- CDC20 (cell division cycle 20)
- CDC42 (cell division cycle 42)
- CDK1 (cyclin dependent kinase 1)
- CENPA (centromere protein A)
- CENPN (centromere protein N)
- CENPU (centromere protein U)
- CEP55 (centrosomal protein 55)
- CHAC1 (ChaC glutathione specific gamma-glutamylcyclotransferase 1)
- CYP4B1 (cytochrome P450 family 4 subfamily B member 1)
- DCK (deoxycytidine kinase)
- DCN (decorin)
- DEFB1 (defensin beta 1)
- DLGAP5 (DLG associated protein 5)
- EIF5 (eukaryotic translation initiation factor 5)
- EXOSC9 (exosome component 9)
- FABP5 (fatty acid binding protein 5)
- GINS2 (GINS complex subunit 2)
- HAT1 (histone acetyltransferase 1)
- HMMR (hyaluronan mediated motility receptor)
- HOXC6 (homeobox C6)
- HSPD1 (heat shock protein family D (Hsp60) member 1)
- ID1 (inhibitor of DNA binding 1)
- KIF14 (kinesin family member 14)
- KIF2C (kinesin family member 2C)
- LMNB1 (lamin B1)
- MAD2L1 (mitotic arrest deficient 2 like 1)
- MCM10 (minichromosome maintenance 10 replication initiation factor)
- MELK (maternal embryonic leucine zipper kinase)
- MTHFD2 (methylenetetrahydrofolate dehydrogenase (NADP+ dependent) 2, methenyltetrahydrofolate cyclohydrolase)
- NDC1 (NDC1 transmembrane nucleoporin)
- NUSAP1 (nucleolar and spindle associated protein 1)
- OIP5 (Opa interacting protein 5)
- PARP2 (poly(ADP-ribose) polymerase 2)
- PBK (PDZ binding kinase)
- PHGDH (phosphoglycerate dehydrogenase)
- PLK1 (polo like kinase 1)
- POLE2 (DNA polymerase epsilon 2, accessory subunit)
- PPIF (peptidylprolyl isomerase F)
- PRC1 (protein regulator of cytokinesis 1)
- PRPF4 (pre-mRNA splicing tri-snRNP complex factor PRPF4)
- PSAT1 (phosphoserine aminotransferase 1)
- RBP1 (retinol binding protein 1)
- RFC2 (replication factor C subunit 2)
- RFC5 (replication factor C subunit 5)
- RPL38 (ribosomal protein L38)
- RPS11 (ribosomal protein S11)
- SHCBP1 (SHC binding and spindle associated 1)
- SLC7A11 (solute carrier family 7 member 11)
- SMC4 (structural maintenance of chromosomes 4)
- SPAG5 (sperm associated antigen 5)
- SRPRB (SRP receptor subunit beta)
- SUV39H1 (SUV39H1 histone lysine methyltransferase)
- TACC3 (transforming acidic coiled-coil containing protein 3)
- TOP2A (DNA topoisomerase II alpha)
- UBE2C (ubiquitin conjugating enzyme E2 C)

Gene list: BRD-A11678676_-666_A549_24.0_h_10.0_um
